# GSE120370 4 V 3 THROMBIN MOUSE

Organism: Mus musculus
Source: Enrichr library RummaGEO DrugPerturbations 2025
Set type: genes differentially expressed after treatment with a drug or compound
Resource: https://rummageo.com/

Up-regulated or higher (1520):
Zscan12, Pdpr, Rnf152, Septin9, Ccar2, Gcnt2, Golga7b, Pcyt1b, Timmdc1, Rmi1, ZNF184, Zc3h7a, Senp7, Tgds, Vegfc, Sertad4, Lysmd3, Patz1, Ckap2l, Arhgef3, Aspscr1, Pbxip1, Scyl3, Lbp, Cyb5b,
Tmcc3, Pmepa1, Spdl1, Dpy19l1, Strn3, Plin2, Stat1, Nol8, Ggct, Galnt1, Smg7, Pggt1b, Carhsp1, Snapc3, Srgap1, Jade2, Ereg, Epb41l4a, Cfap69, Dcaf8, Kcnn3, Coro2a, Add2, Fhod1, Epn2,
Tbce, Mycl, Rhbdd1, G2e3, Mafg, Plch1, Cntrl, Sack1g, Faf2, Anapc16, Arhgef28, Tnr, Gnb4, Klhl12, Hnrnpa0, Hmox2, Brd8, Mplkip, Kif14, Mapk12, Tut7, Gata5, Mfsd6, Cd109, Polr2d,
Mrpl32, Lad1, Atf5, Spice1, Ca13, Fermt1, Lbhd1, Lcat, Satb2, Pdhx, Mex3d, Adcy9, Mis18bp1, Ttc39b, Rptor, Il6st, Snrnp48, Nif3l1, Arhgap6, Aspm, Ctnnd1, Cap1, Spns2, Tatdn3, Mtx3,
Kif20a, Zfp28, Fbxo45, Bicd2, Tasor2, Fads6, Ndc80, Proser1, Mlf1, Tmem209, Mterf3, Eva1c, Ppwd1, Caml, Slc38a6, Fam151b, Sphk1, Kmt5b, Cd82, Tln2, Uck2, Ntan1, Slc7a5, Nuf2, Skil,
H2ac25, Septin11, Nsa2, Igf2bp2, Megf10, Klf10, Slc38a9, Parpbp, Med10, Rnf114, Pigx, Tmem181a, Mcm3ap, Gsdmd, Ecscr, Gadd45a, Cep170, Gabrp, Ccdc150, Tmem128, Nectin3, Arl13b, Bmp2, Zfp703, Gdpd5,
Parg, Cenpf, Mei1, Lpar6, Donson, Tpx2, Tiam2, Mis18a, Mst1r, Pkd2l2, Snx30, Hilpda, Cd44, Ptgr3, YAE1, Mgme1, ZNF169, Nudt16l1, Rnf122, Taok3, Tsc22d1, Inpp5k, Ccdc191, Cdk18, Brwd1,
Urb1, Arid5a, Prkca, Mrpl12, Rgs14, Wdr5b, Rbm18, Synrg, Gin1, Gon7, Smarce1, Hmgn1, Dbn1, Med13, Eya3, Ythdf2, Top3a, App, Stk24, Bora, Muc1, Ajuba, Gprc5b, Ppfibp2, Slc43a3,
Sf1, Rrp12, Lman1l, Irf9, Pcnp, Unk, Mix23, Pip4k2a, Pde5a, Kansl3, Cdkn2b, Trib3, Vezf1, Ccnh, Anks3, Nemp1, Cdk5rap1, Mims2, Pakap, Ppp1r12b, Rap1gap2, Ddx41, Ifi35, Aldh1a3, Gmnn,
Mmp15, Lcn2, P4hb, Arl4a, Mmp28, Areg, Ptcd2, Dhrs3, Dusp5, Lman2l, Fmnl1, Trip13, Jag2, Bdp1, Kdm5b, Bbs5, Ankrd28, Ca8, Xaf1, Usp43, Trdmt1, Bmf, Map4k4, Cmtm3, Slc7a7,
Tars1, Tspan12, Ddx19b, Rab38, Abcc5, Marveld3, Sh3gl3, Qsox2, Knstrn, Cebpg, Brd9, Bfar, Pck2, Rcbtb2, Fbxw9, Tcf24, Susd6, Ccdc50, Dnase2a, Pfkp, Klhl1, Jarid2, Exoc3, Wdfy1, Ncbp2,
Mmp13, S100pbp, Actn1, Bcl2l2, Dnajc27, Fxyd5, Cnnm3, Cdk4, Paxbp1, Narf, Tnks, Hnrnpul1, Anks1b, Pmm2, Sirt5, Sgcb, Reps1, Ttc3, Rfesd, Dhdds, Hypk, Ipo5, Exoc7, Ift56, Nubp1,
Ippk, Prnp, Ap4m1, Brd3, Fnbp1, Flt4, Zfp697, Cbr1, Fancc, Cdca2, Noct, Myo5b, Slco4a1, Antxr2, Pea15a, Wdr36, Hmmr, Zscan26, Sox12, Bhlhe40, Myl6b, Senp5, Gpcpd1, Airim, Atf4,
Tmem183a, Nmral1, Slc20a2, Cnih4, Orc6, Klf7, Frmd4a, Ift88, Heatr1, Rap2a, Surf6, Sprtn, Sptlc1, Acsl6, Trp53bp1, Flrt3, Smpdl3a, Cfap184, Ice1, Cdk6, Slc9a2, Mrps27, Cttnbp2nl, Nrep, Map3k1,
Col4a2, Eci2, Comt, Dhps, Tcaf1, Per2, Ggact, Padi2, Spef1, Mterf2, Ank1, Oga, Rnf213, Hp1bp3, Igf2bp1, Ska3, Zfyve1, Ppie, Dusp18, Dsel, Unc13a, Zfp451, Cipc, Mthfd1l, Parl,
Usp36, Slc23a2, Oxr1, Hexb, Mcm4, Hbs1l, Cdk20, Tmem8b, Specc1l, Iah1, Kat7, Slc7a6, Hnrnph1, Zfhx4, Cep19, Cdk13, Tor1aip2, Nek2, Asxl2, Tanc1, Onecut2, Mgat4a, Ptk2b, Xkr6, Cdc42se1,
Chic2, Npc2, Eps8l3, Rbm4, Upp1, Ntrk3, Nup153, Shf, Zbtb11, Rtl6, Tcf7l2, Farp1, Itga6, Pkp1, Rars1, Abr, Hic2, Nbl1, Dtx4, Apobr, Slc43a2, Rasa3, Cdh17, Eapp, Tmprss2,
Niban2, Cyb5d1, Zmynd15, Fabp5, Fam168b, Pcyt1a, Irf6, Eif2b2, Etv4, Phf23, Rasa1, Bub1b, Per3, Sike1, Aldh1l1, Socs7, Ppp6r3, Krt20, Kdm4a, Dus2, Golm1, Col4a1, Cavin1, Sox2, Hif1a,
Col12a1, Hspa13, Tnfsf4, Pik3r1, Selp, Litaf, Fars2, Lrrc55, Baz1a, Cbx8, Zfp346, Abtb2, Gtf2h1, Cip2a, Ctns, Cxxc4, Gprin1, Cyb561a3, Ypel5, Cxcl16, Gxylt2, Mkx, Tpmt, Agap1, Dcph1,
Ppil3, Cep72, Tnpo1, Cd1d1, Btf3l4, Smad5, Duoxa2, Zfp507, Wasf2, Fuca2, Slc12a6, Zfp62, Appl2, Nsd1, Agt, Plxna4, Lingo2, Dnaja3, Scn5a, Ercc6l2, Top2a, Nedd9, Prelid1, Slit2, Slc26a9,
Naa35, Tle4, Thoc5, Eif2b5, Crkl, Trappc13, Ttll3, Klhl24, Nfatc3, Ttc23, Pcdh1, Mpzl1, Fkbp7, Fnbp1l, Rab2b, Rreb1, Vps8, Ngf, Dus1l, Cep97, Lmnb1, Thbs3, Xtbd1, Myof, Rnf182,
Thoc3, Hexd, Prkar1a, Map2k6, Ctsw, Mettl14, Inhba, Cep20, Atp2a3, Eml2, Mrps23, Son, Septin8, Abhd10, Plpp1, Nsun2, Cenpe, Eif1ad, Traf6, Irf8, Engase, ZNF623, Arl14ep, Zfp672, Cdca8,
Taf15, Fzd2, Pcnt, Sox9, Tgfbr3l, Slc12a7, Mastl, Cwc27, Mapk1ip1l, Slx4ip, Pop4, Foxq1, Ptpdc1, Podxl2, Ciart, Tyw5, Eepd1, Cdcp1, Aurka, Pkig, Ddit4, Nol7, ZNF23, Klf5, Tmem138,
Dnajc10, Aunip, Oscp1, Zc3h12a, Cxadr, Wdr26, Jmjd6, Abitram, Zfp654, Msrb2, ZNF221, Col8a1, Ppic, Nupr1, Coq10b, Mta2, Mtrr, Hspbap1, Mrs2, Nfx1, Arid4b, Aspa, Ddx42, Cdh2, Bard1,
Hnrnph3, Blmh, B4galt1, Maml2, Dmrta1, Itga1, Apip, SLC35E2B, Bbs1, Btbd7, Cnppd1, Foxf2, Slc26a2, Pde7a, Plek2, Xpr1, Ifnar1, Neto2, Micall2, H2az2, Hps5, Pard3, Dlg1, Spaca6, Mark3,
Abl2, Aptx, Tbcd, Mrc1, Casp6, Ptprb, Parvb, Trim46, Smtn, Pak1ip1, Tlr4, Ctsl, Lamb3, Zfp647, Zfp41, Smad4, Ndp, Zswim8, Stk36, Srd5a1, Dyrk3, Asxl1, Sass6, Cbx1, Whrn,
Atg12, Cpt1b, Ldlrad4, Galc, Fut8, Tstd2, Crebbp, Cks1b, Pole3, Marveld2, Ddi2, Ggnbp2, Lins1, Nufip1, Timp2, Otop3, Cryzl1, Vps41, Omp, Ppp1r7, Il22ra1, Sema6d, Il1r1, Rigi, Rrp1,
Bloc1s5, Zdbf2, Ier5, Rin1, Trib2, Dock4, Med1, Mb21d2, Ttc9c, Ctss, Peg10, Dtx3l, Gen1, Pgs1, Dcaf10, Nprl3, Ppp1r12a, Igfbp4, Ccnb2, Hnf4g, Syt13, Ncam1, Ap2m1, Mtr, Mis12,
Tenm4, Slc15a2, Pign, Rtkn, Ufd1, Rbpj, Napg, Ifrd1, Mbd1, Spats2l, Dgkd, Clcn3, Nras, Ppip5k2, Polq, Tfg, Dyrk1a, Nsun3, Nln, Adra2a, Phf1, Ubap1, Acsl1, Ankfy1, Trim14,
Nfat5, Cmss1, Abt1, Golga7, Trpm2, Cdadc1, Qrfp, Nhsl1, Cybc1, Dusp6, Klhl34, Ltbp3, Wipi1, Limd2, Sema4c, Vdac2, Cyb561, Pde3b, Nuak2, Anxa2, Smndc1, Pam16, Mab21l4, Krtcap3, Tox4,
Agrn, Tmem72, Ift38, Adora1, Dnmbp, Pspc1, Qtrt2, Gadd45g, Cnnm4, Errfi1, Epha7, Gtf2e1, Duox2, Vezt, Mast4, Zfp46, Smad7, Bfsp1, Jmy, Pdlim1, Csnk1a1, Epb41l2, Npc1, Rmp64, Gjd3,
Spag5, Riok3, Ubald2, Crybg1, Uimc1, Slc1a4, Apbb2, Ccdc14, Poc5, B3galnt2, Gse1, Btg1, Yars1, Mark4, Acp2, Wnt7b, Abcd4, Mex3b, Vcam1, Asb1, Sfxn3, Syk, Msh5, Hes1, Tstd1,
Nt5dc3, Top3b, Lratd1, Trim35, Fer1l5, Gsk3b, Lamc2, Gtf3c6, Lyn, Fam114a2, Kidins220, Endov, Htatip2, Rab3il1, Ccnl2, Cenpl, Zbed3, Macroh2a1, Polr3b, F11r, Hspa2, Slc4a11, Cfap141, Mgat5, Elovl7,
Colgalt1, Itga2, Smurf2, Qng1, Ccser2, Pcdh9, Spns1, Lrig3, Lin9, Pex3, Itm2b, Scrn2, Serpine1, Iars1, St6gal1, Cpeb1, Tnnt2, Prpsap2, Alg9, Pla2g4b, Trip12, Ypel1, Tcim, Lrrc8b, Cdc14b,
Bicc1, Apmap, Rgs20, Aggf1, Smurf1, Synpr, Prkdc, Dmrta2, Camsap2, Tpcn1, Ubxn7, Zfp24, Alcam, Slc27a1, Foxg1, Parp9, Tbkbp1, Arfrp1, Nsl1, Glyr1, Ccdc163, Iffo2, Hbegf, Kansl1, Ep400,
Lyrm2, Cnpy2, Nfil3, Dimt1, Arhgef2, Cyb5rl, Blcap, Paox, Zfp518b, Il1r2, Impact, Kctd15, Vim, Nrip1, Sox4, Grpel2, Slc25a30, Mcf2l, Tmem106a, Frrs1, Efcab11, Lman2, Gga2, Tent2, Sap18,
Rere, Kif22, Mocs2, Zbtb1, Jag1, Usp3, Cmip, Spry4, Pax9, Elmod2, Glis3, Carmil1, Maml1, Pip4p2, Riox2, Prss22, Il34, Pak1, Baiap2l1, Parp4, Rcor1, Mapk1, Lrp1, Ttc1, Nr2f1,
Ubn1, Gpalpp1, Pitrm1, Lsg1, Ska2, Slc52a3, Dusp4, Dnaaf19, Tmem144, Ccdc57, Sde2, Orai2, Lrrc66, Cyth2, Cenpu, Pkd1l1, Rala, Hus1, Slc17a4, Hmgn2, Kat6b, Adam9, Myzap, Arhgap19, Ckap2,
Dctn4, F2r, Sugt1, Lgals3bp, Polr2a, Pmaip1, Cdc25b, Acsbg1, Rab24, Csnk1d, Ctcf, Zfta, Eef1e1, Prr11, Acsl5, Edil3, Akirin1, Rps23, Slc1a2, Ubac2, Sfxn4, Mettl23, Pitpnc1, Pgf, Cdh6,
Wls, Rnf168, Ercc8, Hdac1, ZNF782, Adamts7, Clcf1, METTL2A, Cant1, Arhgef5, Socs3, Thap2, Atp5po, Map3k2, Ankrd10, Zc3hav1, Synj1, Zscan22, Clic4, Utp4, Ccnb1, Sft2d2, Pdcl, Smg6, Tug1,
Rnf14, Mthfd2, Sh3kbp1, Cdkn1a, Il1b, Fam193b, Vcl, Atad2b, Cav1, Thra, Megf6, Slc12a2, Adgre5, Mfsd1, Ncmap, Ppargc1a, Ptpn12, Tnfrsf1b, Mapk11, Sh3bgrl2, Pogk, Fbln2, Jmjd1c, Slco3a1, Tmem216,
Nopchap1, Riok1, Atp9a, Neurl3, Etv5, Bmpr1a, KIAA0040, Tomm20, Birc5, Rnf24, Ccdc125, Acot7, Kif2a, Cdk17, Tnrc6c, Tigd2, Tmtc2, Ltn1, Haus1, Ptgs2, Rrn3, Cobl, Ube2s, Odaph, Dspp,
Wdr74, Pip5k1a, Cast, Gosr1, Trpa1, Rnf135, Siglec15, Ipo9, Ndrg2, Dnajc28, Arl5b, Ski, Rfc4, Arhgef39, Ctse, Wdr45b, Itgb5, Smpd3, Ankrd11, Appbp2, Endod1, Atxn1, Casp8, Zbtb35, Nck2,
Ppp1r15b, Cep162, Stard9, Slc22a23, Slc35b3, Tead2, Ccnt2, Slc35d1, Myo1b, Olr1, Kif3b, Gtf3c5, Fchsd1, Fam13b, Fcho1, Stmn1, Cdk7, Primpol, Nab2, Tacc3, Hapstr1, Inpp5b, Zswim6, Man1a, Cpe,
Eif4e2, Ctnnbl1, Haus8, Zfp410, Eif4a3, Shmt2, Prdm15, Mtmr11, Atg10, Gpr137b, Polk, Tent4a, Rgl1, Usp22, Prrg4, Rnf38, Cep89, Ano8, Mfsd11, Aars1, H3-3B, Agtrap, Atg9b, Otud4, Snn, Lpar1,
Ripply1, Tes, Plekhf1, Stat6, Lrrc45, Clic6, Pou2f2, Wwp2, Zfp91, Elf3, Terf2, Dgcr8, Gc, Zzef1, Zbtb24, Cyth1, Cotl1, Arl6, Inpp4b, Klhl21, Cpsf7, Tax1bp3, Nt5c2, Yeats2, Bloc1s2,
Fblim1, Cggbp1, Nostrin, Syne1, Ackr3, Chd3, Ppp1r1b, Nrp2, Pde4d, Kif18b, Rbm12b1, Flt1, Nfe2l1, Btf3, Zfand2a, Kdm2a, Melk, Kcnab2, Mrpl47, Erbin, Irx3, Rnf225, Aoc2, Nol4l, Gch1,
Plekha2, Crisp1, Lpar2, Rabl3, Igsf11, Brip1, Mtrex, Kif21b, Ticrr, Dlgap5, Psd, Wdr83, Nosip, Fbf1, Rfwd3, Nusap1, Tbc1d7, Smap2, Cdyl2, Rbm22, Rbms1, Runx1, Clk1, Cblb, Fcf1,
Adgrv1, Rcan1, SERF1B, Txndc12, Tra2b, Dmkn, Srp68, Srl, Nop16, Pdlim7, Lamb1, Pnpla7, Arap3, Ggps1, Kcnn4, Dsg2, Phactr4, Ptprn, Rasef, Drc10, Maco1, MORC2, Emc8, Rarb, Gfm2,
Txnrd1, Egfr, Nqo2, Tmem268, Dnal1, Utp15, Pof1b, B4galt7, Enc1, Vps26c, Flcn, Efnb2, Sec14l1, Pgbd1, Cdk2, Eaf1, Mrpl38, Ube2f, Nid1, Col7a1, Bcl2, Mdm4, Ccl2, H1f2, Tmem186,
Ptchd1, Evpl, Nrde2, Blzf1, Fastkd3, Vrk1, Cdk5rap2, Ildr2, Spidr, Cwc25, Spata33, Ccdc9b, Mpped2, Lgals8, Adamts6, Cyren, Srek1, Mall, Zfp518a, Adamts4, Hbp1, Mrm3, Cadps2, Slc38a7, Chsy3,
Hs3st1, Bche, Dpysl3, Gli3, Smoc1, Gtpbp4, Ttll4, Insm1, Cflar, Sec11c, Ubxn2b, Muc5b, Smad1, Cdc20, Cct8, Plxnb1, Pnpla6, Csf2, Mycn, Parp8, Diras2, Pih1d1, Lix1l, Cnot2, Kpna2,
Fgd6, Msn, Resp18, Plekho1, Tom1l1, Synj2, Rttn, Polr2h, Intu, Itprip, Rwdd2b, Stard3, Gfod1, Tsc1, B3gnt3, Ppp1r15a, Sdc2, Ulbp1, Depdc1b, Sco1, Exoc2, Usp49, Dpy19l3, Tmed8, Hr,
Chd5, Ccdc25, Tspan14, Asb7, Mex3a, Pros1, Unc5cl, Dock9, IFI27L2, Casp3, Elk4, Sult4a1, Kcnk2, Gpbp1, Pdcd6, Tmpo, Hlcs, Abtb3, Trmt61a, Arrdc3, Ctso, Il18rap, Cx3cl1, Ccdc137, Kif2c,
Sirt7, Cndp2, Spsb1, Wdr35, Fam161b, Cpq, Anxa13, Slc6a9, Kitl, Ppip5k1, Hid1, Itgb4, Lancl3, Leprotl1, Hrh1, Inip, Tma16, Rnf183, Wdr31, Cert1, Cdca4, Glod5, Sesn2, Disp2, Scrn1,
Fhl2, Slc38a10, Ino80c, Adprh, Cdc16, Larp4b, Bmp1, Zcchc4, Cdkn2aip, Jup, Zfp128, Rad17, Mtbp, Vopp1, Epc1, Mlkl, Mmp10, Rhobtb2, Tlcd3a, Smim31, Nfkbiz, Alyref, Nme5, Usp7, Clec16a,
Ifnar2, Itsn1, Map1b, Abcg2, ZNF3, Hemk2, Hoxa1, Cd47, Il1rap, Vangl2, Tgfb1, Tm9sf2, Rnase4, Sf3a1, Mok, Crip1, Rffl, Usf1, Stap2, Apcdd1, Bmper, Nrn1, Senp2, Sack1c, Ubqln1,
Erln, Abhd2, Slc35e4, Tmem161a, Pdxdc1, Ptrh2, Tmtc4, Cks2, Specc1, Gmeb1, Mbnl2, Tcf7, Tnip1, Fbxl20, Rgp1, Rbfox2, Trim27, Zcchc14, Atg14, Zbtb39, Ehf, Osbpl11, Rmp24, Hsph1, Ccnj,
Prss12, Tmem260, Spata7, Cpap, Marf1, Pag1, Zkscan8, Saxo6, Zfpm2, Pbk, Zfyve19, Bace2, Tnfaip2, Arhgef7, Nde1, Kansl1l, Lmln, Zfp148, Mob3c, Dnaaf9, Akr1e1, Acox1, Trappc5, Tbc1d23, Dcp2,
Pilra, L3mbtl3, Ceacam16, Aopep, Ak6, Cdr2l, Nphp1, Gabpa, Irak3, Rbp1, Plk2, Chac1, Mrpl39, Pura, Cdkal1, Cenpo, Cnksr2, Slc25a37, Mkrn3, Btc, Cpd, Lgr6, Serinc5, Pold4, Klf9,
Cnksr3, Foxk2, Ranbp10, Lmna, Txnip, Axl, Lsr, E2f3, Apobec1, Gsap, Efna4, Supt20, Ddit3, Cdk19, Ppt1, S100b, ZNF597, Clasp1, Efcab7

Down-regulated or lower (1063):
Aacs, Abcc3, Abcd1, Abcd3, Abhd17c, Ablim3, Acaa1a, Acaca, Acad10, Acadm, Acat1, Acer2, Acer3, Acly, Aco2, Acp5, Acp6, Acsl4, Actb, Adam23, Adamts14, Adamts18, Add3, Adgrf5, Adgrg2,
Adh7, Adipor2, Aebp1, Aebp2, Afdn, Aff2, Afm, Afp, Ahcy, Aifm1, Aifm3, Aim2, Ak5, Alas1, Alb, Aldh1l2, Aldh2, Aldh3a1, Aldh3b1, Aldh9a1, Alpl, Als2cl, Amot, Amotl1, Angptl4,
Ank, Ankib1, Ankrd27, Ano10, Ano6, Antxr1, Anxa3, Anxa9, Aox1, Ap1ar, Ap1g2, Ap2a2, Apbb1, Apeh, Aplp2, Apoa1, Aqp1, Aqp5, Arcn1, Arfip2, Arhgap27, Arhgap32, Arhgap40, Arhgap44, Arhgef12,
Arhgef16, Arhgef26, Arl8b, Armcx5, Asb8, Ascc3, Asph, Asrgl1, Atp11a, Atp2a2, Atp2c1, Atp5mg, Atp6ap2, Atp6v0a4, Atp6v1c1, Atp6v1e1, Atp7b, Atp8b1, Auts2, Azgp1, B3galnt1, Bcap31, Bcat1, Bcl2l13, Bend4,
Bend6, Bgn, Bicdl1, Bmal2, Bmp4, Bms1, Bphl, Bpnt1, Brap, Bri3bp, Bsn, Bst1, Btbd3, C1galt1, C1galt1c1, C1qtnf6, C1rl, C2cd5, Ca12, Ca2, Cables1, Cacna1a, Calml4, Calr, Camk1,
Camk1d, Camk2b, Cand2, Caprin2, Cask, Castor1, Cbs, Cbx7, Cc2d2a, Ccdc136, Ccdc149, Ccdc91, Ccn1, Ccn4, Ccnd1, Ccnd2, Ccni, Cd302, Cd53, Cd81, Cdc14a, Cdh23, Cdhr5, Cdk16, Cdkl5,
Cdon, Cdr2, Cecr2, Celf2, Celsr2, Cenpi, Cercam, Cfb, Cfi, Cgn, Chaf1a, Chml, Chn2, Chp1, Chpf2, Chst13, Clcc1, Clic3, Cmas, Cmtr1, Cnksr1, Cnn2, Col16a1, Col4a6, Col6a3,
Copb1, Copb2, Cops6, Cox7b, Cpne8, Cpxm1, Cracr2a, Creb5, Creld1, Crim1, Crot, Crtap, Csgalnact2, Csrp2, Ctdspl, Ctf1, Cthrc1, Ctps2, Ctsc, Ctsd, Ctsf, Cul4b, Cyb5a, Cpn1, Cyp1b1,
Cyp2r1, Cyp2s1, Cyp4b1, Cyp51, Cystm1, Dab2, Dag1, Dapk1, Dapk2, Dbi, Dbt, Dcbld1, Dclk2, Ddah1, Ddit4l, Ddx23, Ddx47, Degs1, Dennd2b, Dennd5a, Dennd5b, Depdc7, Deptor, Dglucy, Dhcr7,
Diaph2, Dis3l, Dixdc1, Dlat, Dap3, Dmxl2, Dnajc13, Dqx1, Dstn, Dtd1, Dtnb, Dusp16, Dusp9, Dut, E2f1, Ebf4, Ebp, Eci1, Eda, Edem1, Efemp1, Efemp2, Efna5, Egln3, Ei24,
Eif2ak3, Eif2ak4, EIF2S3, Eif3b, Eif3d, Eif4b, Elapor1, Elmo3, Elovl4, Elovl5, Elovl6, Emc3, Emd, Eml4, Eno2, Enpep, Enpp2, Entpd2, Entrep1, Epas1, Epha4, Ephb2, Eps8, Eps8l2, Ercc6l,
Erg28, Ergic1, Ergic2, Esr1, Esrp2, Etfa, Etnk1, Evi5, Exosc7, Exph5, Extl2, Ezr, F8, Fah, Fam114a1, Fam120b, Fam149a, Fam168a, Fam185a, Fam20c, Fam219a, Fam234b, Fam3a, Fam3c, Fam50a,
Fancb, Far1, Fbxo22, Fbxo4, Fcgrt, Fdft1, Fdps, Fer1l6, Fetub, Fgb, Fgd1, Fgf7, Fgfbp1, Fgfr2, Fhdc1, Fhod3, Fjx1, Fkbp4, Fkbp9, Flnc, Flywch1, Fndc4, Focad, Foxc1, Foxj2,
Foxred1, Frmd5, Frmd6, Fsd1, Fundc1, Fuom, Fyco1, Fyn, Fzd3, Fzd4, Fzd5, Fzd7, G6pdx, Gabarapl1, Gabbr1, Galnt15, Garem1, Garnl3, Gas2, Gba1, Gbe1, Gca, Gclc, Gclm, Gfer,
Gfm1, Gfpt1, Ggh, Gimap8, Gjb1, Glb1, Glipr1, Glo1, Glrx3, Glt1d1, Glud1, Glul, Gm2a, Gnl3l, Gnpda2, Gnptab, Golim4, Golph3, Golt1b, Gpd1l, Gpd2, Gpm6b, Gpr162, Gpr173, Gpr19,
Gpr39, Gprasp1, Gprin2, Gprin3, Gramd2a, Grhl3, Grik4, Grsf1, Gusb, Gypc, Hacd3, Hadh, Haghl, Hao1, Hc, Hccs, Hcfc1r1, Hdac11, Hdac9, Hdgfl2, Hdhd5, Hebp1, Herc3, Herpud2, Hgfac,
Hibadh, Hipk3, Hmgn3, Hnrnph2, Homer2, Hprt1, Hsd17b10, Hsd17b4, Hsd17b7, Hsd17b8, Hspa14, Hspa8, Hspb1, Hspb6, Htra1, Htra2, Huwe1, Hydin, Hykk, Hyou1, Id2, Ide, Idh2, Idi1, Ido2,
Ids, Ifit2, Ift140, Igdcc4, Igf2r, Igfbp5, Igsf10, Igsf23, Igsf5, Ikzf2, Il13ra1, Il17re, Il27ra, Il33, Ilrun, Immt, Inpp5f, Insig1, Ipo8, Irak1, Itgb3, Itgb6, Itih2, Itpr1, Ivd,
Jak1, Jmjd8, Jpt2, Kank1, Kank2, Kat2b, Kcnab1, Kcnk5, Kcnu1, Kctd17, Kdelr2, Kdm5a, Khdc4, Khk, Kif12, Kif1a, Mpp1, Kirrel3, Klf15, Klhl23, Klhl30, Klhl32, Klhl38, Klhl5, Krt7,
Krt80, Ksr1, Lage3, Lamp2, Lap3, Large1, Larp1b, Layn, Lclat1, Ldhd, Lfng, Lgalsl, Lgi2, Limd1, Lmntd2, Lmo7, Lpcat3, Lpin2, Lpl, Lratd2, Lrba, Lrch1, Lrp6, Lrp8, Lrpap1,
Lrrc1, Lrtm2, Lss, Ltk, Ly6e, Ly75, Lynx1, M6pr, Maf, Maged1, Maged2, Magee1, Magi3, Mamld1, Man1c1, Man2a1, Man2a2, Manea, Mansc1, Maoa, Maob, Map3k12, Map3k13, Map3k4, Map4,
Gck, Map4k3, Map7, Mapk9, Marchf3, Marchf4, Masp1, Matn2, Mcam, Mcfd2, Mcm6, Mcmbp, Mdh2, Me2, Mecom, Med14, Med17, Med21, Mep1a, Mest, Mettl9, Mgst1, Mia3, Mid1ip1, Mid2,
Mkrn2, Mlf2, Mlh1, Mmab, Mmgt1, Mmut, Mob3b, Mocs1, Morc4, Mospd2, Mpdz, Pfn2, Mpp2, Mpzl2, Mreg, Mrpl3, Mrps35, Msh6, Msl3, Msln, Msmo1, Mtm1, Mtmr1, Mtmr2, Mto1,
Mtss1, Mttp, Mtus1, Mvb12b, Mvd, Mxd4, Mxi1, Myo1e, Myo1h, Myo6, Myom1, Nabp1, Nadk2, Nadsyn1, Nbea, Ncald, Nceh1, Nckap1, Ncoa1, Ndrg1, Ndufa9, Ndufv2, Nedd4, Neil2, Nelfe,
Nell2, Neo1, Nes, Neurl1a, Ngef, Nherf2, Nid2, Nipal1, Nipal2, Nipsnap2, Nkain4, Nktr, Nkx2-3, Nmt2, Notch1, Notch3, Npepl1, Nphp3, Npnt, Nptn, Nrg2, Nrg4, Nrip2, Nrk, Nrp1,
Nsdhl, Nt5e, Nthl1, Nudt4, Nup98, Oaf, Oat, Obsl1, Ocrl, Ogfrl1, Ogt, Olfml2b, Ophn1, Osmr, Ostn, Ovgp1, Oxsr1, P3h3, P4ha3, Pak3, Palm3, Pals2, Pamr1, Pank1, Paqr5,
Pard6g, Parm1, Parp3, Pcolce, Pcsk9, Pcyox1, Pdcd6ip, Pdk1, Pdxp, Pdzk1ip1, Pex5, Pfkfb3, Pgap2, Pgm1, Pgrmc1, Phb2, Phf8, Phka2, Phkg2, Phyhd1, Pigb, Pik3cb, Pik3cd, Pik3ip1, Pik3r4,
Pipox, Pir, Pja1, Pkhd1l1, Pkp4, Pla2g7, Pla2r1, Plau, Plcxd2, Plekha5, Plekhb1, Plekhh2, Pls1, Plscr2, Pltp, Plxna3, Pmpcb, Pmvk, Poglut1, Poglut3, Rbp4, Pomgnt2, Pomt1, Pon2, Ppa1,
Ppm1b, Ppm1m, Ppp1r21, Ppp1r26, Ppp1r9a, Ppp2r2b, Ppp3ca, Prdm16, Prelid2, Prelid3a, Prepl, Prickle1, Prkag2, Prkar1b, Prkar2a, Prkci, Prkx, Prom1, Prps1, Prps2, Prr36, Prss23, Prune2, Psma7, Psmc2,
Psmd1, Psmd13, Psmd4, Pstk, Pter, Ptgs1, Ptk2, Ptpn6, Ptpn9, Ptprd, Ptprm, Pwwp3b, Pxylp1, Pygb, Pygl, Pyroxd2, Rab12, Rab15, Rab39b, Rab3b, Rab6b, Rab9, Rabgap1l, Rad51ap1, Radx,
Raf1, Rai2, Ralgapa2, Ramp1, Rasa2, Rasgrp3, Rassf2, Rassf3, Rassf8, Rbbp7, Rbm47, Rbpms2, Rccd1, Rell1, Resf1, Retsat, Rfk, Rfx5, Rgs11, Rgs3, Rhno1, Rhobtb3, Rhoq, Rida, Rimkla,
Rnf10, RNF113A, Rnf128, Rnf130, Rnf145, Rnf150, Rorb, Rpia, Rpl4, Rplp0, Rpn1, Rpsa, Rragd, Rras2, Rrm2, Rrp1b, Rsu1, Rtl5, Rtn4rl1, Runx3, Ruvbl1, Rybp, Ryk, Sack1f, Samhd1,
Samm50, Sc5d, Scarb1, Scnn1a, Sdr42e1, Sec13, Sec23ip, Sec24a, Sec24d, Sel1l3, Selenoo, Selenop, Sema4a, Sema6a, Sephs2, Serpina7, Serpinh1, Sesn3, Setbp1, Setd5, Sfxn5, Sgms1, Sgms2, Sh2d4a, Shank2,
Shh, Shq1, Shroom2, Shroom3, Shtn1, Sidt2, Sik1, Skic8, Skida1, Skp2, Slc12a1, Slc12a5, Slc16a10, Slc16a2, Slc17a5, Slc22a4, Slc25a13, Slc25a23, Slc25a45, Slc26a11, Slc33a1, Slc38a3, Slc39a7, Slc39a8, Slc44a2,
Slc44a3, Slc48a1, Slc4a4, Slc4a9, Slc6a4, Slc6a8, Slc7a3, Slc7a2, Slc7a8, Slc9a7, Slit3, Smarca1, Smim1, Smpdl3b, Smtnl2, Snap25, Sncg, Snx12, Snx7, Soat1, Sod2, Sorbs3, Sord, Sowahb, Sox11, Spaca7,
Sparc, Spart, Spg21, Spint1, Sptb, Sqle, Sqor, Srgap3, Srpk1, Srpk2, Srpra, Srrm2, Srxn1, Ssbp2, Sspn, Ssx2ip, St3gal1, St3gal5, St8sia6, Stard10, Stard13, Stat5a, Steap1, Stk38l, Stk39,
Ston2, Stox2, Strap, Strn, Stt3a, Stt3b, Stx11, Stx4a, Stxbp6, Styk1, Suclg1, Suclg2, Sulf1, Sumf1, Supt3, Surf4, Susd1, Susd4, Sv2a, Sv2c, Syap1, Syngap1, Syngr1, Synpo, Syt16,
Tacc1, Tacr1, Taf1, Tafazzin, Tamm41, Tars3, Tbc1d21, Tbc1d2b, Tbc1d4, Tbc1d5, Tbc1d8b, Tbx15, Tcea3, Me1, Tchh, Tcp11l1, Tex2, Tfcp2l1, Tgfb2, Tgfb3, Tgfbr2, Thbs1, Thrb, Thsd4, Thyn1,
Tigit, Timm8b, Timp3, Tipin, Tlcd4, Tm7sf3, Tmed1, Tmed2, Tmed3, Tmeff1, Tmem106b, Tmem117, Tmem135, Tmem150a, Tmem150c, Tmem156, Tmem158, Tmem219, Tmem266, Tmem38b, Tmem62, Tmem64, Tmem71, Tmem86a, Tmie,
Tmod2, Tnfrsf10b, Tnfrsf11b, Tnfrsf1a, Tnfrsf21, Tnfsf12, Tnik, Top1mt, Topbp1, Tpd52l1, Tpi1, Tpk1, Tprg1, Tpst1, Trim24, Trim71, Trmt2b, Trpm1, Trps1, Tspan2, Tspan3, Tspan5, Tspan7, Tspoap1, Tspyl2,
Ttc21b, Ttc38, Ttc7, Ttc9, Tufm, Twf1, Twist1, Twsg1, Txn2, Txnrd3, Ube2h, Ube2i, Ubqln2, Uchl1, Ugdh, Uhrf1, Unc13c, Unc13d, Ung, Uqcc2, Uqcrc2, Uso1, Usp12, Usp28, Usp47,
Usp5, Usp51, Usp9x, Vapa, Vcp, Vnn1, Vps26b, Vps35l, Vsig1, Vstm5, Vwa8, WASHC2C, Wdr11, Wnk1, Wnt10b, Wnt5a, Xbp1, Xk, Xrcc6, Ybx3, Yipf2, Ypel4, Zc3h6, Zcwpw1, Zdhhc3,
Zdhhc9, Zfp318, Zfp354c, Zfp422, Zmym3, ZNF248, ZNF25, ZNF251, ZNF35, ZNF660, Zscan18, Zwint

Study: GSE120370
